IRF8
Homo sapiens, Harmonizome dataset LINCS L1000 CMAP CRISPR Knockout Consensus Signatures

interferon regulatory factor 8. Interferon consensus sequence-binding protein (ICSBP) is a transcription factor of the interferon (IFN) regulatory factor (IRF) family. Proteins of this family are composed of a conserved DNA-binding domain in the N-terminal region and a divergent C-terminal region that serves as the regulatory domain. The IRF family proteins bind to the IFN-stimulated response element (ISRE) and regulate expression of genes stimulated by type I IFNs, namely IFN-alpha and IFN-beta. IRF family proteins also control expression of IFN-alpha and IFN-beta-regulated genes that are induced by viral infection. [provided by RefSeq, Jul 2008] (NCBI Entrez Gene Database, 3394)

Link: https://ncbi.nlm.nih.gov/gene/3394
Set type: gene perturbation
Association: gene-gene associations by differential expression of gene A following perturbation of gene B
Measurement: gene expression by L1000 assay

Increased expression (248):
KDM5D EIF1AY PGAM1 GNA11 SLC3A1 PDGFRA COL3A1 RPS4Y1 TSPAN4 TPSAB1 SPINK1 STK26 MMP1 PDGFD TYMS NEAT1 JCHAIN DDX3Y ASPN MAGEA3 EML3 LTBP2 SIRT3 PTN COL14A1
LY6E RXRA ACADVL PNISR ARHGEF40 PBLD SCGB1D2 ENPEP PMP22 FXYD2 CBX1 SKIC2 TBX3 KRT14 LUC7L3 CPSF1 TNFAIP2 KCTD5 AGAP1 PDZK1 DAPK1 ASPH BAD THAP9-AS1 MET
EMP3 PLAAT3 TRIO DAB2 REG1A ACSL4 SLC39A14 SLIT2 HIP1R KRAS SLC29A1 FAM13A ARHGEF12 THAP12 SEMA6A SLC37A4 AXL STK25 DACH1 FBLN2 DNMT1 CBX6 DGKZ BICC1 LGR4
GOLGA8A COL5A2 TSPAN12 EREG FBLN1 PILRB TNC SNRNP70 TGFB1I1 VCAM1 TNS3 HSD17B2 CRIM1 USP9Y NKTR RIN2 REG3A PGGHG HMGB3 ADIRF CAMKK2 NOTCH1 BTG1 FSTL1 SREBF1
SEPTIN11 SKP2 ANXA5 LRFN4 NDUFV1 TCF7L2 COMP TNFAIP6 COL5A1 PNN DGAT1 ANPEP NID1 PTP4A3 BRD1 ADAM9 AKR7A2 NOTCH2NLA PPM1B DUSP7 HNRNPM PLPP3 APOB CCND2 COL6A2
WDFY3 KIAA0930 PLCB3 SULT1C2 CTSK PFKL CFD SCGB2A2 ZFC3H1 VTCN1 CD81 SGSM2 CCDC92 LGR5 CROCCP2 TARDBP NAA40 PDE10A THY1 CXCL10 PLK2 METTL17 MSANTD2 UGT2B17 TENT4A
SDHAP1 ARGLU1 ZCCHC14 MICALL2 TYMP TOX3 IGFBP1 ANKRD10 GNG11 PAPSS1 AGRN GGA1 HELLS HPGD TCEAL9 NOTCH2 RPS6KA5 P4HTM EVA1B IGHMBP2 DAZAP1 SLC38A1 CAV1 ATP1B1 IGFBP6
FKBP11 NUSAP1 DNAJB14 GBP1 RTN3 KANK2 CPM RRAGA IMPA2 PCK1 TMPRSS4 LPAR1 PDGFRB CBR4 FADS3 FAM117A GPAA1 CD320 THOC6 DVL3 TIMM22 EDRF1 CCL8 HPN NR2F6
TNK2 CCN3 CLEC11A CDKN2A DMXL2 KHK FAM110B USP22 CDK2AP1 PLD3 MTCL1 SLC7A5 GPX4 POLR2B COX8A RECQL LMNA RANGAP1 RAF1 SDHA AREG SCN3A RTL8C KIF5B PLXNB2
HIC2 BLTP1 LAMB2 DEFA5 VPS13A HDHD5 PRRC2A CCP110 MRPS30 DUSP5 GPR88 NME3 VAMP1 SPATA20 OTUD3 OLFML2B PRR5 APOBEC3B CXCL14 HNRNPDL HNMT MAN2C1 ITGB1

Decreased expression (249):
ATP6V1D, NEBL, S100A8, S100P, LCN2, LTF, SLPI, COG7, LYZ, S100A9, SMC1A, CSTA, TPM4, RETREG1, ANXA3, P2RX5, NFATC3, NEFH, HBB, TACSTD2, S100A12, GPRC5A, CDH3, CD55, SELL,
AQP3, MAL, CEMIP, RGS10, SCGB1A1, TSPAN13, ALDH5A1, IFI27, LXN, CTSS, ALOX5AP, SPOCK2, SLC6A14, CEACAM6, GPM6B, TARBP1, TNFAIP3, DENND1B, SERPINA3, GNA13, HOMER2, SORL1, GYPC, RNF125, ARID4A,
CHGB, VLDLR, CXCL8, HACD1, CPE, DDX11, DLK1, ATF3, DHRS3, ANXA1, PIGP, FABP4, FAM107A, FGF13, CYP4B1, PCSK1N, RNASET2, NELL2, BCL11A, ARHGEF3, ZMAT3, TARP, IFRD2, ANOS1, GAP43,
RTN1, C3, SLC39A8, CD3D, NIBAN1, CNOT4, KLK6, SERPINB1, HBD, IL2RG, GNAQ, DOK5, DHRS9, MBOAT2, STOM, PIP5K1B, MMP9, SCNN1A, LGALS3BP, CD200, MCL1, IER3, CDH1, MSMB, PLP1,
RHOH, FCN1, S100B, LBH, POLR2I, PLBD1, ADAM10, ITGAE, CCL14, SLC2A1, ELL2, THBD, L1CAM, YPEL5, DEFA4, SKAP2, MEN1, GALC, FXYD3, CD74, GALNT12, AQP1, CLIC5, MAP7, PITPNC1,
TRMT2B, TREM1, LAMP3, TNNC1, HERPUD1, PKIA, OGFOD1, PADI2, CLTB, SCEL, UQCRH, RNASE6, TFF1, CLDN3, WIF1, QPCT, STMN2, ATP5PD, CD59, BMP7, CD53, ACAT2, AMMECR1, CH25H, KLK11,
SH3YL1, DCTN4, CD96, PPP1R15A, AKAP12, GNAS, CDKN1A, TIMM9, MRPS33, C5AR1, MMP8, MAGEH1, WIPI1, CPVL, H2AC6, MUC5AC, FABP5, RRAS2, PRKCQ, TXNIP, TSPAN1, SLC29A3, RRAGD, MNDA, CETN2,
AHSP, PLAUR, BCL2A1, HSPD1, PTPRZ1, KLK10, SNAP25, ARPC3, TCEAL2, SHROOM2, ISG20, SMYD2, TGFA, CBFB, CADM1, ACP5, UBFD1, STAC, STIMATE, FLRT3, DNAJB9, ESRP1, CEACAM8, MYBPC1, PSMA7,
FN1, SYNGR3, SP110, LGALS13, IARS1, AK4, ABLIM1, TSPAN31, EEF1A2, RGCC, COX4I1, LTB, MVP, BEX1, RPL36, RSL1D1, HLA-DQA1, TPD52L1, ZNF652, MAGT1, KYNU, PHLDA1, PLIN3, CHRNA3, OPHN1,
NMRK1, MSLN, ARHGAP15, NDUFB1, SLC17A5, BCAS1, NDRG4, LMO3, FOS, CCDC6, IL16, SLC4A1, MYH7B, ERP44, MAP1LC3B, VSNL1, MT1X, CNTN1, KLF3, GAS7, ACP1, GTF2H5, DEFB4A, PCSK1
